Gene set: LJP006 MDAMB231 3H-GDC-0941-10
Species: Homo sapiens
Database: Enrichr library LINCS L1000 Chem Pert
Set type: genes differentially expressed after treatment with a drug or compound
Resource: https://clue.io/

Up-regulated or higher (29):
AMIGO2 ARHGEF2 BHLHE40 CCNG2 DDIT4 DUSP4 ELF3 FXYD2 GPX3 HERPUD1 HOPX HOXA10 KCNJ15 KLHL21 KRT7 MEF2C NR3C1 PCLAF PTGES PTN PTP4A3 RNASE1 SCGB1D2 SKAP2 SLC39A6
TFF1 TFPI TNFAIP6 TPBG

Down-regulated or lower (37):
ACTN1, ADRB2, BEX1, BMP4, CASP2, CCN1, CD99, CDC25A, CDK5R1, CEACAM7, CEMIP, CHGB, CTSZ, CXCL13, CYTL1, FABP5, FST, FZD7, GADD45B, HES1, IRS2, JUN, LEF1, PDPN, PHACTR2,
PLK2, PTPRZ1, RBP1, RRS1, S100A9, SERPING1, SLC1A4, SORL1, SPINK1, TAGLN, TIPARP, VSNL1
